Organism: Homo sapiens
Source: Harmonizome dataset LINCS L1000 CMAP Chemical Perturbation Consensus Signatures
Set type: small molecule perturbation
Association: gene-small molecule associations by differential expression of gene following small molecule perturbation
Measurement: gene expression by L1000 assay

Increased expression (3):
SESN1, DDB2, PMAIP1

Decreased expression (1):
ATF6

Gene list: topotecan
A pyranoindolizinoquinoline used as an antineoplastic agent. It is a derivative of camptothecin and works by binding to the topoisomerase I-DNA complex and preventing religation of these 328 single strand breaks. (Chemical Entities of Biological Interest Ontology, CHEBI_63632)
